# EFCAB14

Organism: Homo sapiens
Source: CM4AI KOLF21J CRISPRi Gene Perturbation Atlas, Harmonizome

Up-regulated genes (205):
ACKR5, ACTR3C, ADAM29, ADAMTSL5, ADAT3, ADORA3, AIFM3, AKR7A3, ALDH3A1, ALG11, ALPG, ANKRD20A1, ANKRD33, APOBEC1, APOL1, ASAH2, ASB4, ASCL3, ATP6V0A4, B4GALNT1, C1orf53, C1QTNF9B, CABP7, CAMK2B, CCDC154,
CCDC27, CCK, CD33, CEACAM8, CFAP206, CH25H, CHRFAM7A, CLEC9A, CNGB1, CNRIP1, CPLANE2, CTXN2, CXCR5, CYP2A6, CYP2D6, CYP4F12, DAND5, DBH, DBN1, DDX53, DIAPH2, DNAI7, DOK7, DPPA3, DRC1,
DRC7, DUSP9, DYDC1, DYTN, EMILIN1, EPX, ESPNL, EVA1C, FAM153A, FAM177B, FAM81B, FBXL4, FNDC9, FOXC1, GABRB1, GAGE12C, GATA5, GNLY, GOLGA6A, GOT1L1, GP5, GPBAR1, GPR37L1, H3C14, HMGCLL1,
HOXD13, HRH1, IL37, IPO9, ITGAX, IZUMO3, KCNRG, LEF1, LILRB5, LMO1, LOC107986837, LRCOL1, LRRC24, LRRN3, MAGED4B, MNX1, MUC22, MYEOV, MYH7, MYOM3, NANOS2, NARS2, NCF2, NKX2-6, NLRP14,
NLRP6, NOTCH2NLB, NOX1, NPIPA8, NUDT12, NYAP2, OR4D9, OR52E5, OR56B1, OR5A1, OR6B1, OR6F1, OR8S1, ORM2, ORMDL2, PAX6, PCDHB10, PDE1B, PDK4, PGBD5, PGC, PGM5, PIK3R6, PIP5K1B, PLCB4,
PLEKHG2, PLGLB2, PNMA6F, POFUT2, POTEC, PPARGC1B, PPM1B, PPP1R12C, PPP1R27, PRDM6, PRH2, PRODH2, PRR18, PRSS54, PRSS55, PSG8, PTH1R, PTK2, REELD1, RFWD3, RGS21, RILPL2, RNF222, RSPO3, RTN4RL1,
SAMD11, SCOC, SDS, SEPTIN9, SHTN1, SIAH3, SIDT1, SIGLEC9, SLC23A1, SLC25A45, SLC2A5, SLC39A12, SLC51B, SLC6A3, SNAI2, SOSTDC1, SOX18, SPAG6, SPINK9, SPMAP2L, SPMIP9, SPPL2B, SRMS, STX10, SYTL4,
TAS2R13, TAS2R42, TBX2, TBX20, TCF7L2, TGM6, THRSP, TLN2, TLR7, TM4SF19, TMEM35B, TMIGD1, TMPRSS4, TNFSF10, TNR, TPGS2, TRIM7, TRPV6, VAX1, WDFY4, WNT3A, XAF1, XK, ZBED6, ZC3H12D,
ZMYND8, ZNF208, ZNF648, ZRANB3, ZSWIM1
